Perturbed factor: SOX11 (DataSet_03_238)
Organism: Homo sapiens
Source: KnockTF
Method: differential expression after knockdown or knockout of a transcription factor or cofactor; direction is not given

Most changed genes, in the source's order (500):
SCARNA11, MAGEC1, MAL2, CLLU1, OR52R1, PLA2G2E, CEACAM18, SCARNA14, HDAC9, OR10Z1, EPHB1, PLA2G2D, SNORA79, SLPI, RNU12, PIK3CG, CALHM3, LINS1, CCL23, COL2A1, MIA2, PFKFB1, SNORA2B, SNORA28, SNORA11D,
APOE, KLB, HSD11B2, SNORA15, SCARNA20, SLC30A8, SCARNA8, LOC645752, SCUBE3, SNORA30, TMPRSS9, WDR86, SCARNA18, ITGA8, LAPTM5, KCNE3, SNORA27, HOXB1, SCARNA16, XKR6, SNORA11C, NFE2, EEF1A2, LORICRIN, UNC5CL,
PKHD1L1, PLAC8, SNORA19, PTGIS, SNORA11B, APLNR, SCARNA23, WFIKKN1, TET3, SLC19A4P, LRTM1, C16orf89, NUDT11, INS-IGF2, C5orf47, AMBN, ATP4A, RGS1, BST2, RARRES1, OR10X1, SGCZ, ALOX12, SNAR-A3, PKD1L1-AS1,
TG, LEMD1, VTRNA1-1, PDK4, OR10A4, FBLN7, GPM6A, RXRG, DNAI1, CKMT1A, SCARNA10, ITIH3, FCMR, SYNGAP1, SNORA74A, DEFB136, EDN2, IFI30, KCNJ1, TMEM190, COL9A2, CRYBB1, HAS2, CFHR4, HAL,
SLCO4A1, KRTAP7-1, SOX11, NANOG, IL4I1, P2RX1, PROC, SYT17, SNORD15A, SNORA51, RRAD, SNAR-B2, ZP2, ATP6V0D2, CIMAP1C, CDX4, CLDN25, PTPRVP, CPZ, SNAR-D, MYBPC2, TRH, AQP3, H19, SCARNA1,
LOC100287846, SLCO2A1, OR5M1, CRYGN, SNORD74, SLITRK4, PATL2, SIPA1L3, NLRP2, DEFB115, ABHD1, LEFTY1, SNORD66, TMEM109, PNPLA7, SNORA13, P2RX6P, CPNE5, C16orf82, ATP1B2, PADI1, RIPPLY1, CPN1, SNORA67, KIF5A,
KLHL30, RHCE, TPPP3, SNAR-H, XAB2, SNORD16, SDS, SNORA54, MAL, ZNF541, POM121L9P, LDLRAD2, AOC3, SNORA44, GNGT2, PRDX2, HOXB8, OR4K14, SYF2, SNORD64, SH2D6, ANXA8L1, USP17L2, IGDCC3, HPN,
SCARNA13, SLCO2B1, TRIML2, TDO2, H2AX, OR2AT4, IL1B, C4B, DNASE2B, TTC9B, P2RY6, CDON, PIWIL2, OR5W2, GAL3ST1, SNORD46, SNORA23, HNRNPA1L2, WDR1, EBI3, KCNK2, BMF, HAPLN1, TMEM266, SCARNA4,
TMIE, ZNF593, PAQR4, MOV10L1, FXYD1, CDNF, HBB, CCDC160, INSL6, SNORA12, ACTR2, PGA3, SNORA80B, LOC728819, ENTPD8, KICS2, KCND1, SNAR-F, NDST1, GSC, RHOT1, ANXA13, SLC40A1, IGDCC4, ACP5,
UBQLNL, SLC26A4, FHIP1A, ADAMTS10, ECSCR, SNORA63, SNAR-G2, SLC25A18, CLDN4, FAM53A, LMNB2, PLEKHA6, GABRR2, KIAA1755, KIAA2013, OR4L1, PDE6G, HS3ST1, SNORA74B, RBM15B, RNU4ATAC, SOST, HIGD2A, NFIC, CR2,
FGF17, IGSF21, OR2M5, MMEL1, MDFI, SAXO2, ITGAM, CACNG6, FER1L4, LILRA5, ANO2, LCTL, ABCA7, TRIB3, CATSPER1, AZGP1P1, H1-10, SNORD114-24, CYP4F2, SCARNA3, CCT8L2, SAMD15, SLC5A10, C4A, CFI,
HNRNPA1, ABCA4, LINC02870, BAIAP2L2, CXCL3, CFHR2, SYT12, PCDH11X, SBF1P1, PYGM, OR4F6, RMST, CD163L1, SNORD71, TMEM158, SNORA2A, SNORA48, CCNO, FNDC5, NLGN4Y, COL9A3, MYO1F, CANT1, CARM1, TNFSF11,
LIMK1, RGS11, TSPAN12, METTL9, MGC16025, SLC67A1-AS, SLN, CEACAM8, SGCA, LCE3D, SCARNA15, SERPINF2, LTC4S, PLP1, C4BPB, CES4A, OR9A4, RAB26, CHAC2, MYCBPAP, CRYBA1, TSPYL3, TLR8, SNORD42A, GFI1,
F2RL1, WDTC1, HYAL1, TP53INP1, TIMP2, GATA1, FCHSD1, ARMC2, TAC4, KCNG1, AIFM3, ASB9, GNLY, PHEX, C1QTNF6, GNRHR, KRT6B, HSD17B14, KRTAP12-3, SNORD10, LCE3A, STAR, TSPAN32, PDXP, SMPDL3B,
CPXM1, SNORA38, RPS6KA4, PTPRH, ZNF681, NKD2, C11orf96, MYB, GRP, ABCC9, SULT1A2, DISC1, PRG2, LPO, GALNT8, ADCYAP1R1, GNA14, BCL2, IRX3, RARRES2, TAS1R1, ZBTB7A, CYP3A7, LCA5L, MTCH2,
PTBP2, NRADDP, LOC100128361, ARHGAP1, CREB5, SNORA37, DUSP16, CHAD, TRPV1, LRRC36, MLN, DAPK2, SNORD108, PIK3R2, ICA1L, SNORD105, CACNA1G, PEX11G, SEMA3B, PRR5L, TM7SF2, CABLES2, CYTL1, TEKT2, CFAP20DC,
ESM1, ADAM32, LXN, ASB9P1, ZSCAN23, ACSM3, MATK, PTH, ZG16B, ELAPOR1, SNORD15B, HEMK1, SOX14, CA5A, LOC339529, WNT7A, ENO3, AWAT1, DEFB123, PTGS2, PLXDC1, NIBAN1, CYP46A1, AVIL, PLXNC1,
OR5B3, MSMB, MYOZ3, B3GALT6, NTF4, RASL11B, SLC6A16, MEPE, MAPK10, C5AR1, CASQ1, SNORA5C, SNORA65, SNORA22, HOXC5, WNT11, TMC6, KLHL24, SNORA36B, TNFSF15, FRK, CRNN, QTRT1, CXXC4, ADAM20,
EPOP, GNA12, PTPRN, CD36, HSFY1P1, ZMYND12, CACNA2D4, TMEM92, ILDR2, H2AC16, SNORA6, CUBN, LEFTY2, CBX2, SNORA38B, SNORD83B, CRCT1, MON2, ATAD5, TAS2R13, KLRG1, FBXO32, FAM111B, NPC1L1, CDH4,
OR6N1, FPGT-TNNI3K, MALL, PALM, ICAM1, MMP1, ZFP14, SNORD90, CCR2, KCTD4, CFAP206, RASGEF1A, CSF1R, CCR7, CFAP96, NTN5, CA9, CLU, NEAT1, ST6GALNAC2, FABP7, CLSTN2, DNAH1, APOC1, SNORA53
